Organism: Homo sapiens
Source: CM4AI KOLF21J CRISPRi Gene Perturbation Atlas, Harmonizome

Up-regulated genes (232):
ZCCHC3, MSRB3, PLVAP, CBX5, DMRTC1, FANCA, PSKH2, HBZ, CDHR4, NELL1, CCR6, SRL, TTC22, FRMPD1, ADAMTS1, RECQL, OCSTAMP, TPSD1, CHRD, DNAJB13, BTBD19, NOTCH2NLB, UNC45B, DLK2, R3HDML,
OTOP2, CD19, TIFAB, CYP2R1, INSRR, PPME1, ZNF101, ELK4, IFIT1B, MS4A6A, ODAPH, CALML6, GALNT5, ALOXE3, GLP2R, WNT11, BAIAP3, MAS1, GCSAM, MSX1, OLIG1, LRRC63, PTPRB, C4BPA, ANXA2,
ZNF843, IFITM10, ERICH6B, PON1, CPA6, OR2B6, SYCP1, IL26, MAL, PVRIG, SEZ6L, ZNF534, TUBA8, OR2A14, COL17A1, FPR2, RPE65, KCNK3, ZHX3, PNLDC1, TDRD9, C22orf23, ABCF2, GARIN6, USP5,
SSH3, LPAR5, ABCB11, PDYN, KLHL31, MYOM2, PWP1, TOR2A, NACA2, ENAM, MYBPHL, LCN15, KATNB1, RGS22, SPATA31C2, FOXF1, SLC6A4, TOMM20L, PSMD4, FAM240C, TM4SF19, DAPK3, PEAK3, TNFSF8, IL1R1,
DLK1, GRIA2, OR52E6, GALNT15, GOLGA8N, CHRNB3, DHH, HTD2, SPACA3, MANSC1, MILR1, TM4SF20, ACO2, KCNH3, TM2D2, ADAM21, PTP4A1, RIIAD1, STYXL2, INCA1, CRYAA, TRPC3, CD1C, RUMY1, HTRA2,
NKAIN4, CNR2, MT1A, CTXND1, NPIPB7, CCR7, PRH2, SLFN12L, ITGAM, TMIGD1, NPFF, CDK8, SERTM1, MAGIX, ANKRD66, SPAAR, VBP1, NPIPA9, CAPN14, ATG9B, CLEC4C, LMX1A, WNT8B, SLC6A5, ADAD2,
VSX2, CEP95, CLEC9A, GOLGA8M, PLGLB2, HBM, ASPSCR1, POLR2A, TTLL13, PADI1, SPATA31A3, USP20, CD33, PRAP1, EXOC3L4, MMP10, PRDM7, GRHL2, U2SURP, TNFSF10, AFG1L, TNFRSF4, CARD19, PLB1, CAV3,
SMYD1, BATF2, TRAPPC11, AKR1C2, SLC37A2, SLC15A1, GAD1, TBC1D16, ZNF264, SMIM45, WFDC9, TMLHE, PRSS37, BCS1L, LAMP5, FAM151A, TAS2R43, SLC15A5, PRTN3, SLC39A5, MEPE, TSKS, ITM2C, IHO1, SPIN4,
SSTR1, TMEM191B, UCP3, LCNL1, FGF21, KIAA1755, ANGPTL5, LGALS12, FXYD2, MYOCOS, LGI1, HCRTR1, TMPRSS11A, GAB3, TUBA3D, S100A14, MEP1A, TPPP, ATP7B, KPNA5, MAP3K19, KLB, SIGLEC11, MYOD1, SMIM23,
ZFP57, OR56A4, NLGN1, DBH, BIRC3, CNNM1, TAS2R46

Silenced gene: ZNF253
